Set: Degradation Brd9 Reverses Synovial GSE113227 2
Species: Homo sapiens
Database: Enrichr library RNAseq Automatic GEO Signatures Human
Study: GSE113227
Set type: genes differentially expressed between conditions of a GEO RNA-seq study

Up-regulated or higher (250):
AB019441.29, ABTB2, ABTB3, AC010980.2, AC024592.12, AC136616.1, AC243587.1, ACP2, AFF2, AGAP2, AMIGO2, AMZ2P1, ARMCX1, ASAP2, ATP5F1E, ATP9A, B4GALNT4, BARX1, BASP1, BBLN, BMERB1, C12orf75, C18orf32, C1orf54, C1QL4,
CCDC92, CDH4, CDKN1A, CDKN3, CEP152, CHD5, CHST15, CHST3, CKAP5, COL5A1, COL9A1, COX6B2, CPAMD8, CRABP1, CRACD, CRMP1, CSF1, CSTPP1, CYS1, DAB2IP, DCLK2, DDB2, DDX60, DNAJC22, DOCK11,
DPYSL5, DRAXIN, DRGX, EBF2, EEF1A1P11, EFNB2, EGFLAM, EMP3, ENDOD1, ERO1B, FAM50B, FBLN7, FBN1, FEZ1, FNBP4, FNDC4, FOXC2, FOXD1, FOXD3, FYN, FZD10, GABBR1, GAD1, GAL3ST4, GATA3,
GNAZ, GPR162, GPRASP1, GSTM3, HES2, HLF, HMGN2P5, HNRNPA1L3, HSPA12A, ICA1L, ICMT, IDH2, IGF2, IRX2, ITGA8, KATNAL2, KBTBD4, KCNMB4, KCTD1, KIF26B, KLF5, KSR1, LAMA1, LBX1, LDLRAD4,
LMO2, LMO3, LOXL1, LPCAT2, LRAT, LRP2, MADD, MATN2, MDK, MEA1, MEIS3, MGAT3, MINDY3, MMP2, MN1, MRPL33, MSX2, MTCH2, MYO15B, NDUFA1, NDUFS3, NHSL1, NID1, NKAIN2, NLGN3,
NOP10, NR2F2, NR5A2, NRP1, NTAN1, OSBPL6, PALM, PARK7, PAX3, PBX2, PCBP3, PCDH1, PCSK6, PDGFD, PHF13, PHF21A, PHF21B, PHLDA1, PHLDA3, PIANP, PLCE1, PLXNC1, PMP22, POLR1F, POU3F2,
PPARGC1A, PPM1E, PPP1R1B, PRICKLE1, PRICKLE4, PRPH, PRSS12, PSMB8, PSMB9, PTGER4, PTGES3L-AARSD1, PTPMT1, PXMP2, RAMP2, RBFOX3, RGL2, RHOU, RIPPLY3, RP11-641D5.1, RP11-673C5.1, RP11-756A22.7, RPL15, RPL17, RPL19, RPL22,
RPL23A, RPL26, RPL31, RPL32, RPL36A, RPL37, RPL37A, RPL41, RPL9, RPLP2, RPRM, RPS10, RPS17, RPS18, RPS23, RPS24, RPS27, RPS27A, RTN1, RUNX3, S100A6, SALL4, SAMD14, SCHIP1, SCUBE3,
SDC3, SEPTIN3, SH3BP5, SHF, SHH, SLC16A2, SLC47A1, SLC6A3, SMAGP, SMIM30, SNX10, SOX9, SPARC, SPSB1, SPTLC1P1, SPTSSB, SSPN, STK38, STOX1, STRA6, SULF1, SYT2, TAMALIN, TAP1, TBX3,
TCF7L1, TGFBR3, TMEFF2, TMEM100, TMEM132B, TMEM255A, TNFRSF19, TPMT, TRABD2B, TRAF5, TUBA1A, TUBB2B, TUBB6, UBE2QL1, UQCRFS1, VANGL2, VSTM2B, WBP1, WT1, WWC3, ZNF134, ZNF318, ZNF512, ZNF853, ZXDA

Down-regulated or lower (249):
ABCB10P4, AC009133.22, AC012314.1, AC012314.2, AC012314.3, AC012314.4, AC012314.5, AC012314.6, ADAM33, ADAMTS19, ADAMTSL2, ADM, ALKAL1, AMFR, AMOT, ANGPT2, ANKEF1, AP000769.1, ARHGAP42, ARID5B, ARL13B, ARX, ATP2C1, ATP6V1A, AXL,
BAG2, BBX, BCAT1, BMPR1B, C1RL, C8orf82, CA2, CCND2, CCNYL2, CD109, CD55, CD7, CDKN1B, CDO1, CHDH, CIP2A, COL14A1, COL16A1, COL5A2, COL8A1, COPG1, CPED1, CPS1, CTC-429P9.4, CTD-2554C21.1,
CYP1B1, CYP26A1, CYP51A1, DCBLD2, DCP2, DDAH1, DDN, DHCR7, DHFRP1, DHX36, DISP1, DOCK7, DOK7, DYSF, EIF1AXP1, EMC10, ENPP1, EPDR1, EPHB2, EPS8, ERG, FADS1, FAP, FGF23, FOXF1,
FOXJ1, FSTL3, FZD4, GABRE, GDF6, GPC4, GPM6A, GPRIN3, GRB14, GRK5, H4C3, HACD2, HEATR1, HEPACAM, HHIP, HK2, HLA-DQA1, HMGB1P5, HOXB1, IL17RB, INSIG1, INSR, ITGA5, KANK1, KCNJ2,
KCNJ3, KCTD3, KIAA0319, KIF4B, KRT10, LAMC3, LBR, LCMT2, LDLR, LIF, LIN7C, LMO7, LOC102724560, LOX, LPAR4, LRP5, LRRC58, MAP3K5, MARVELD2, MBNL1, MCCC1, MCU, MECOM, MELTF, METTL15P1,
MPC2, MSL2, MTAP, MTDH, MTND4P24, MTRNR2L10, MTRNR2L11, MTUS1, MXRA8, MYO1D, NAA50, NCALD, NCKAP5, NDRG1, NEBL, NELL2, NEUROD1, NFIB, NME1-NME2, NPM1P40, NR5A1, NRXN1, OGFRL1, OPA1, PALD1,
PARD6B, PAWR, PCDH17, PDE1A, PDIA5, PDLIM1, PHACTR1, PHACTR2, PIK3CB, PIP5K1B, PKP2, PLAG1, PLEKHA3, PLEKHG4, PLXNA1, PPP1R9A, PRELID3B, PRNP, PRRG3, PSMC1P1, PSMD2, PTHLH, RBP4, RIMS4, RNF182,
RP1-241P17.4, RP11-134F2.7, RP11-169K16.8, RP11-217O12.1, RP11-234B24.6, RP11-325O24.5, RP11-468E2.1, RP11-536P16.5, RP11-572P18.1, RP11-977G19.10, RP5-1022E24.6, RPL22L1, RPL23AP42, RPS6KA6, RPSAP53, RUNX2, S1PR4, SCD, SECTM1, SENP5, SH2D4A, SHOX2, SIK1, SIM2, SINHCAFP3,
SIPA1L3, SIX1, SLC10A4, SLC1A3, SLC45A4, SLIT2, SMC4, SNAPC1, SOX11, SPCS2P4, SSR3, SYBU, SYNPO, TAF1A, TAFA4, TBX2, TCEA1P2, TMTC1, TNFSF13B, TOMM40L, TOR1AIP2, TP73, TRIL, TRIM14, TSC22D2,
TSPAN13, TUB, TWIST1, UQCRFS1P1, WNT16, WNT9A, ZBTB38, ZDHHC23, ZFP30, ZNF121, ZNF252P, ZNF451, ZNF462, ZNF492, ZNF501, ZNF536, ZNF540, ZNF569, ZNF570, ZNF573, ZNF607, ZNF702P, ZNF724, ZNF730
